Organism: Homo sapiens
Source: CM4AI KOLF21J CRISPRi Gene Perturbation Atlas, Harmonizome

Up-regulated genes (443):
ACKR3, ACOXL, ACSM3, ACTC1, ADAM29, ADAM32, ADCK5, ADCY1, ADGRG1, ADGRL2, ADRB2, AKAP5, AKIRIN1, ALCAM, ALOX15, ALX1, ALX4, AMN, ANGPTL8, ANKRD34A, ANKRD65, ANKRD7, ANXA9, AP1G2, APBB1IP,
APOA1, APOBEC1, AQP7, ARFGEF3, ARHGAP42, ARID5A, ARMC10, ARPP19, ASB2, ATG4A, AZU1, BAAT, BASP1, BIRC3, BIRC5, BNC2, BRWD3, BTG1, BTRC, C11orf87, C1orf105, C1orf21, C1QTNF2, C2orf15, C2orf78,
CBLN3, CCDC102A, CCDC121, CCDC88B, CCDC9B, CDH11, CDH9, CDK1, CDKL5, CEACAM19, CEL, CELF6, CENPA, CFTR, CGREF1, CHRNA6, CHRNB3, CIAO3, CIDEB, CIMAP1D, CITED2, CKAP2L, CKB, CLDN6, CLDN9,
CLEC11A, CLIC6, CLNS1A, CMTM2, COL17A1, COL1A1, COL8A1, COPE, COX7A2, CR1, CRABP2, CRX, CSMD1, CST9, CTSB, CTU2, CTXN2, CUZD1, CXCL14, CYLD, CYP2S1, CYP39A1, DAZL, DCDC2B, DCLK1,
DDOST, DDX5, DEDD2, DENND2B, DIO1, DKK2, DNAJB13, DNAJC2, DNPH1, DRD5, DSG3, DTWD2, DUOXA1, DUSP13B, E2F5, ECM1, EEF1A1, EEF1D, EEF2, EFCAB12, EFNA5, EMILIN3, EPO, ETV3L, F11R,
FAM161B, FAM20A, FAM219B, FBXL3, FBXO38, FBXO4, FBXO47, FGF18, FH, FIBCD1, FLT3LG, FNDC3A, FNDC9, FOSL2, FSCN3, FYB2, GADD45G, GAPDH, GBX1, GCM1, GDPD3, GHRHR, GOLGA6A, GPR176, GPR78,
GREB1L, GRM2, GRPR, GUCA1A, H3C13, HAND2, HELZ, HEMK1, HES3, HGD, HIGD2B, HLA-DOB, HOGA1, HS3ST5, HS6ST1, HSP90AB1, HSPB8, HVCN1, HYAL3, IDO1, IGFBP5, IK, IL1A, IL4, IL5,
INHA, IQGAP1, IRF2BPL, IRX1, IRX2, ITGA11, ITSN1, KATNAL1, KATNAL2, KCND3, KCNG3, KCNJ8, KCNS1, KCNT1, KIF12, KIF19, KIF20A, KIF2C, KLHL4, KLK6, KREMEN1, KRT15, KSR2, KYNU, LBR,
LCN2, LGALS12, LHX2, LHX3, LIN28B, LITAF, LMNTD1, LOC124904542, LPAR1, LRIG1, LRRC1, LRRC4C, LRRN1, LTA4H, LUZP2, LY6L, MAEL, MAGEB3, MAMLD1, MAN1A2, MAN2A1, MAP2, MARCHF10, MBOAT4, MDH1,
MFAP2, MFF, MFSD2B, MMD2, MMP16, MMP24, MOV10, MRPL46, MS4A15, MTCL2, MTMR12, MYBPHL, MYL7, MYOM3, NADK, NBDY, NBPF3, NBPF8, NDUFS5, NELL1, NIM1K, NLRC4, NMUR1, NOTCH2NLB, NPIPA2,
NPPC, NPY1R, NRGN, NRN1, NRP2, NRSN1, NRXN3, NTPCR, NUDT6, NUTM2G, OLIG3, OSBPL7, OST4, OXA1L, PAG1, PARP10, PBOV1, PCDH7, PCDHA2, PCDHGA11, PCNX3, PCSK6, PDZD8, PDZD9, PDZRN3,
PFDN5, PFN4, PHLDA1, PIMREG, PIP5K1B, PITPNC1, PLA2R1, PLB1, PLPP1, PODNL1, POR, PRDM1, PRDM6, PRKN, PRLR, PROC, PROM2, PRR19, PRSS57, PSD2, PSMA8, PTDSS2, PTK7, PTPN7, PUS3,
QKI, RAB7B, RABL2B, RACK1, RALGAPA2, RBFOX1, RDH16, RDH8, REC114, RELT, REM2, RGN, RGPD6, RIMBP2, RIMS4, RNASE1, RNF183, RNF222, RPL10, RPL12, RPL14, RPL18, RPL18A, RPL19, RPL29,
RPL32, RPL37, RPL39, RPLP1, RPLP2, RPS10, RPS12, RPS14, RPS15A, RPS17, RPS18, RPS19, RPS20, RPS4X, RPS5, RPS6, RPS7, RPSA, S100B, SAXO4, SBSN, SEC22C, SEMA4F, SERINC5, SERPINF1,
SESN3, SETD5, SFMBT2, SFN, SIDT1, SLC25A6, SLC31A2, SLC39A12, SLC5A1, SLC6A12, SLC8A3, SLF1, SLITRK1, SMIM17, SMPD2, SMPD3, SNORC, SNTG2, SOST, SOX9, SPACDR, SPATA20, SPOCK2, SRCIN1, ST18,
ST8SIA4, STAG2, STC1, STRIP2, SYN3, SYT6, TBC1D1, TENM3, TERT, TEX29, TFAP2E, TFDP2, THAP10, TIAM1, TIMM9, TIPE1, TLCD3B, TLL1, TLR3, TLR5, TMC3, TMED8, TMEM184A, TNFAIP6, TNN,
TNNT1, TPTE, TRAF3IP3, TRAPPC5, TRIM50, TRIM54, TSGA10IP, TSGA13, TUBA1B, TUBG2, TYRP1, UBA1, UBA52, UCN, UFSP1, UGP2, UNC93A, UPK3A, USP9X, UTRN, VIM, VN1R1, VWA3B, VWDE, WAC,
WFDC1, WFDC8, WIPF3, WNT10B, WNT7A, WNT7B, ZACN, ZC3H12B, ZC3H13, ZKSCAN1, ZNF133, ZNF222, ZNF280B, ZNF396, ZNF546, ZNF736, ZNF749, ZNF784

Silenced gene: CHORDC1
